Auranofin_SNU-423
Homo sapiens, Harmonizome dataset Tahoe Therapeutics Tahoe 100M Perturbation Atlas

Auranofin perturbation in SNU-423 cell line (Tahoe Therapeutics)

Set type: drug perturbation
Association: gene-drug perturbation associations by differential expression of gene following drug perturbation
Measurement: gene expression by RNA-seq

Increased expression (100):
HSP90AA1, HSP90AB1, VIM, SPARC, HSPH1, HSPA1A, AKAP12, HSPD1, PLIN2, FTL, VEGFA, ATP13A3, B2M, SFTPA2, HLA-A, ADM, GOLGA4, GARS1, FTH1, PABPC1, PCBP2, ZFP36L1, RPS6, RBPJ, NAMPT,
DNAJB1, P4HA1, NPM1, MXI1, HELZ, EEF2, ZNF292, GBE1, ERO1A, UBA6, HNRNPU, KCNMA1, RPS12, P4HB, CADM1, LCORL, NAP1L1, RAB7A, PTMA, MSN, UGCG, CALR, RND3, ESYT2, MATR3,
HSPA1B, BASP1, ANKRD1, HILPDA, POTEF, PIK3C2A, EIF1, LDHA, BCLAF1, FMNL2, APLP2, RAB6A, FHIP1A, PTGES3, RAI1, MORF4L2, UBE2H, PGK1, CD109, HSP90B1, HMOX1, DSTN, RPL23, HSPA9, WDFY1,
INSIG1, CNNM2, SEC24A, NGLY1, TSC22D2, KDM2A, BAG3, ELL2, SNX3, DDIT4, KTN1, STAG2, STC1, PKM, NUCKS1, INSIG2, TTC3, ARID4B, RACK1, MMP12, YBX1, EPS8, CREBRF, PDIA6, RNF145

Decreased expression (100):
- DCBLD2 (discoidin, CUB and LCCL domain containing 2)
- BICC1 (BicC family RNA binding protein 1)
- GLIS3 (GLIS family zinc finger 3)
- VCL (vinculin)
- EXT1 (exostosin glycosyltransferase 1)
- GAPDH (glyceraldehyde-3-phosphate dehydrogenase)
- SMAD3 (SMAD family member 3)
- COL6A3 (collagen type VI alpha 3 chain)
- PHLDB2 (pleckstrin homology like domain family B member 2)
- FRMD4A (FERM domain containing 4A)
- NABP1 (nucleic acid binding protein 1)
- RNF213 (ring finger protein 213)
- KYNU (kynureninase)
- AHNAK (AHNAK nucleoprotein)
- NHS (NHS actin remodeling regulator)
- MARCKS (myristoylated alanine rich protein kinase C substrate)
- PARP14 (poly(ADP-ribose) polymerase family member 14)
- RIGI (RNA sensor RIG-I)
- IQCJ-SCHIP1 (IQCJ-SCHIP1 readthrough)
- FNDC3B (fibronectin type III domain containing 3B)
- GPC6 (glypican 6)
- SLC38A2 (solute carrier family 38 member 2)
- IFIT3 (interferon induced protein with tetratricopeptide repeats 3)
- EHBP1 (EH domain binding protein 1)
- TNS3 (tensin 3)
- IMMP2L (inner mitochondrial membrane peptidase subunit 2)
- STAT1 (signal transducer and activator of transcription 1)
- ATXN1 (ataxin 1)
- THBS1 (thrombospondin 1)
- ZNFX1 (zinc finger NFX1-type containing 1)
- NCOA7 (nuclear receptor coactivator 7)
- OSMR (oncostatin M receptor)
- IFIT2 (interferon induced protein with tetratricopeptide repeats 2)
- FAM20C (FAM20C golgi associated secretory pathway kinase)
- DST (dystonin)
- IFI16 (interferon gamma inducible protein 16)
- ITGA3 (integrin subunit alpha 3)
- ZBTB38 (zinc finger and BTB domain containing 38)
- SMYD3 (SET and MYND domain containing 3)
- HMGA2 (high mobility group AT-hook 2)
- ZBTB20 (zinc finger and BTB domain containing 20)
- EDIL3 (EGF like and discoidin domains 3)
- CD44 (CD44 molecule (IN blood group))
- NAV1 (neuron navigator 1)
- SVIL (supervillin)
- TMSB10 (thymosin beta 10)
- TANC2 (tetratricopeptide repeat, ankyrin repeat and coiled-coil containing 2)
- PDE10A (phosphodiesterase 10A)
- PALM2AKAP2 (PALM2 and AKAP2 fusion)
- HDAC8 (histone deacetylase 8)
- CASK (calcium/calmodulin dependent serine protein kinase)
- KLF12 (KLF transcription factor 12)
- AGAP1 (ArfGAP with GTPase domain, ankyrin repeat and PH domain 1)
- PLPP6 (phospholipid phosphatase 6)
- MAML2 (mastermind like transcriptional coactivator 2)
- VMP1 (vacuole membrane protein 1)
- ANKS1B (ankyrin repeat and sterile alpha motif domain containing 1B)
- HIF1A (hypoxia inducible factor 1 subunit alpha)
- SMURF2 (SMAD specific E3 ubiquitin protein ligase 2)
- MAGI2 (membrane associated guanylate kinase, WW and PDZ domain containing 2)
- NR3C1 (nuclear receptor subfamily 3 group C member 1)
- PTPRK (protein tyrosine phosphatase receptor type K)
- PMP22 (peripheral myelin protein 22)
- FRMD5 (FERM domain containing 5)
- DCBLD1 (discoidin, CUB and LCCL domain containing 1)
- ARID1B (AT-rich interaction domain 1B)
- METTL15 (methyltransferase 15, mitochondrial 12S rRNA N4-cytidine)
- ETS1 (ETS proto-oncogene 1, transcription factor)
- IL1RAPL1 (interleukin 1 receptor accessory protein like 1)
- ATP2B1 (ATPase plasma membrane Ca2+ transporting 1)
- MX1 (MX dynamin like GTPase 1)
- SPIDR (scaffold protein involved in DNA repair)
- TNNC1 (troponin C1, slow skeletal and cardiac type)
- FBXL7 (F-box and leucine rich repeat protein 7)
- HDAC9 (histone deacetylase 9)
- PALLD (palladin, cytoskeletal associated protein)
- DDX60L (DExD/H-box 60 like)
- BPTF (bromodomain PHD finger transcription factor)
- BCAR3 (BCAR3 adaptor protein, NSP family member)
- PLSCR1 (phospholipid scramblase 1)
- SP100 (SP100 nuclear body protein)
- SUPT3H (SPT3 homolog, SAGA and STAGA complex component)
- XAF1 (XIAP associated factor 1)
- ITGA2 (integrin subunit alpha 2)
- TAB2 (TGF-beta activated kinase 1 (MAP3K7) binding protein 2)
- SDC4 (syndecan 4)
- ANXA2 (annexin A2)
- PPFIBP1 (PPFIB scaffold protein 1)
- ZSWIM6 (zinc finger SWIM-type containing 6)
- TXNIP (thioredoxin interacting protein)
- TFPI (tissue factor pathway inhibitor)
- CD2AP (CD2 associated protein)
- CDK17 (cyclin dependent kinase 17)
- SMAD2 (SMAD family member 2)
- EPAS1 (endothelial PAS domain protein 1)
- LPP (LIM domain containing preferred translocation partner in lipoma)
- STXBP5 (syntaxin binding protein 5)
- VPS13B (vacuolar protein sorting 13 homolog B)
- LOC112694756 (uncharaterized LOC112694756)
- HLA-B (major histocompatibility complex, class I, B)
